Organism: Homo sapiens
Source: Harmonizome dataset NIBR DRUG-seq U2OS MoA Box Gene Expression Profiles
Set type: drug perturbation
Association: gene-drug perturbation associations by differential expression of gene following drug perturbation
Measurement: gene expression by RNA-seq

Increased expression (4):
CDKN3 MTHFD1 CALHM4 DDX5

Decreased expression (1):
- ERC2 (ELKS/RAB6-interacting/CAST family member 2)

Gene list: CA-66-GI09_1uM
Dose=1uM, 3-(3,4-Dimethoxyphenyl)-1-prop-2-enyl-7-(trifluoromethyl)indazole, Aryl hydrocarbon receptor modulator targeting AHR (Novartis, 123221518)
Link: https://pubchem.ncbi.nlm.nih.gov/compound/123221518
